MELK knockdown 96h PC3
Homo sapiens, Enrichr library L1000 Kinase and GPCR Perturbations

Set type: genes differentially expressed after knockdown, knockout, mutation or overexpression of the named gene
Resource: https://clue.io/

Up-regulated or higher (300):
PATZ1 SLIT1 LOC145678 PARVB MIR600HG LINC03124 ZNF75D ZNF79 POLR3D CLCN7 ZNF133 HESX1 LARGE1 MCF2L-AS1 RPL12 RPL34 RANGAP1 CDH12 SLC52A1 TBC1D22A ZNF696 ELK4 SLC4A5 SAMD14 SPN
SPATA6L MDC1 PSG7 OSER1 DLGAP4 SMG7 SPIDR CLDN14 DHX16 ST3GAL5 SIGLEC15 DNAL4 RPL24 ST13 CEP250 BCL9 ZNF335 SERGEF PELP1 SLC30A4 ICAM1 SAFB CCDC28B PHF21A ZNF3
MSH3 PRR14L CXCR4 GABRG3 FAM120C KCNA2 TNIP2 LINC00115 FHIP2B PRKX ADAM22 DAB1 TBC1D17 RPS27A NOTCH1 ZNF550 LOC100507284 KSR1 ATXN2L EFR3B NOCT CBX8 ZIM2 RUNX1 ZNF142
CCT8L2 ZFP64 DCAF4 EIF4A2 MED12 RPL7 ELOA2 DDX6 ZFTRAF1 SH3PXD2A GID4 RPL35A FAM53B TAPBP GGA1 UTP14A IGLV6-57 RBBP9 CROCC TK2 CRYBB2P1 KLF12 MBL1P DLX6 TTLL12
URB1 XIAP EPOR MORC2 MAGEL2 ZC3H7B PLA2G6 IRF2BP1 PIN1P1 RCAN3 SSTR5 ATF7 PRICKLE3 CFAP70 PIWIL1 XRCC6 P3H3 CD2BP2 WSCD2 EIF3F RPL21 CLUL1 SEMA7A GON4L CSNK1E
KCNK15 IKZF3 RGS6 FUT6 TRAF3 MMP24 CDKL2 PSEN2 LOC100506162 BTN2A2 TAF7L EIF3D ZNF202 WDTC1 KDM4A R3HCC1L MKRN7P CPS1-IT1 SEMA3D NBR2 CHST10 SSX3 USP22 FSCN2 MAPK8
EPM2A BCL2L11 TAT DGKE TMEM212 NCOR1 G3BP1 STK25 FSTL4 NXF2 SLC25A6 L3MBTL1 AURKC DOCK6 PEX16 OGA MYF5 ZKSCAN8 NFKBIL1 OR7E24 MRPS18C DCTN1 PDAP1 ZNF391 ANKMY1
CCDC186 EDA2R RBM19 CCNK BFSP2 TCL6 BRAF RABEP2 FBXO41 C3orf18 RALGPS1 CA5B GTPBP1 IBA57 KLKB1 IL17B RNF121 GUCY1A2 NOL12 MRTFA SQSTM1 SP2 KMT2A EP300 ZKSCAN5
TFIP11 SIRT5 PDCD6 CHST5 MUSK HPS4 SELE ANGEL1 HIVEP1 TRIM48 HTR1A TRMT9B RAP1GAP RNF40 TEX28 SLC66A1 SLC39A9 SCN8A HNRNPUL2 MICALL1 ZNF484 ZSWIM8 PRDM2 AP5Z1 PSG1
DYRK1A TRIM52 RNF185 ZNF442 DMC1 ZNF277 CDKN2A TBX6 VCPIP1 CNGB3 SLC9A7 SH2D3A BCL10 PCNX2 SPAM1 ABCD1 ZFP69B SOCS7 TEX41 FAM215A RNF39 NOP14-AS1 IDUA HR UBE2I
CRYBB3 ALDOAP2 FNDC11 SNRNP200 ZNF688 KIAA0319 SPATA2 PSG9 POFUT2 IL23A RASSF8 GRIP2 C2orf42 NPY6RP BRAP TOX4 NPC1 NOL10 MYEF2 RPL6 PLCB2 SETD4 DCAF13 RPS20 PRPF18
ZIC4 POLR2J4 CTNNA3 ZNF460 BLK ZNF155 RMND5B CLEC16A DAPK2 DNAJC28 NCOR2 PNPLA2 TPT1 MYH9 RNLS DNAH3 ZNF337 STXBP5L TNR RCN3 ZMIZ2 PROSER1 PRDM16 SNTG2 SF3A1

Down-regulated or lower (300):
A4GNT, ACSBG2, ADCY10, ADGB, ALX3, AMELY, AMOT, AP4E1, APBB1, APOM, APTX, AQP2, ARHGAP11A, ARSB, ARSL, ASB4, ASCL2, ASIC3, ATP2B3, AVPR2, BCAP29, BCL2, BCO1, BLTP3B, BOK,
BUB1, C3orf36, CASR, CATR1, CBL, CCDC134, CCDC82, CCNB2, CDC20, CDC25C, CDC42EP4, CDCA3, CDH16, CDH20, CDKL5, CDY1, CEMP1, CENPI, CERNA1, CINP, CLIP1, CLTA, CMA1, CMKLR1, CNTLN,
CNTN5, COL19A1, CREB3, CRYBB2, CSF2RA, CTAGE1, CTAGE11P, CYCS, CYLC1, CYLC2, CYP19A1, CYP2U1, DCAF10, DCAF15, DCTN3, DDO, DENND4C, DIAPH3, DLGAP2, DNAJB5, DRD4, DUS2, ERCC8, ETV2, EXOC6B,
F2RL3, FAM224A, FANCC, FANCG, FBXO4, FDPS, FGF23, FHL2, FIRRM, FKRP, FRAS1, FRMD4B, FSHR, GABRQ, GCM1, GFM1, GFRA2, GGTLC2, GIPR, GJA9, GLRA1, GNPAT, GNRH2, GNRHR, GRHPR,
GRM6, GRM8, GSC2, H2AC4, H3-4, H4C1, HABP4, HCRTR1, HEXA-AS1, HGF, HJURP, HNRNPA2B1, HNRNPA3P1, HR44, HS3ST1, HSD17B3, HTR7, IFNA10, IFNA5, IFNA8, IL10, IL12RB1, IL22, IL3, IL4,
INSL6, INTS14, IPO9, IRGC, ITGAE, KANK1, KCNAB3, KCNH6, KCNK13, KIAA0509, KIF15, KIF24, KIR3DX1, KRT35, KRT37, KRTAP1-3, KRTAP4-7, LGALS13, LGALS14, LINC00837, LIPC, LLPH, LOC100127886, LOC220077, LOC400084,
LRIT1, LY6G6D, MAGEC3, MAPK4, MAPK8IP1, MAU2, MCPH1, MED25, MELK, MGC4859, MIA2, MINDY2, MKS1, MLN, MOS, MRPL58, MTNAP1, MYH13, MYH15, MYO9A, NAGLU, NAT8B, NDUFB6, NEDD4, NFX1,
NIN, NMBR, NPHS2, NRDE2, NSL1, NTSR1, NUMB, NUP85, OCRL, OPN1SW, OR10H2, OR2F2, OR2J2, OR2J3, OR2W1, OR3A2, OR5I1, OR6A2, OR7A10, OR7A17, P2RY6, PBOV1, PBRM1, PCBD1, PCDHB17P,
PDGFB, PFKFB4, PGK2, PGRMC1, PHTF2, PICALM, PIGO, PIK3R5, PKMYT1, PLA2R1, PLAA, PLK4, PRDM5, PRKAA2, PRKN, PRO2012, PRUNE1, PRX, PSMB10, PSPN, PTGER3, PTH, PTPRJ, PVT1, PYGL,
RECQL5, RGP1, RHBDL1, RPA1, RPL27, RPLP0, RPS6, RPS6KC1, RS1, RXFP3, SGCB, SGK2, SHMT1, SIGLEC7, SIGLEC8, SKA1, SLC16A8, SLC19A4P, SLC22A11, SLC25A42, SLC2A4, SLC5A4, SLC6A2, SLC8A1, SLCO2B1,
SMAD9, SMIM2, SNAPC3, SNTB1, SNTB2, SP3P, SPACA1, SSTR1, SSX7, STOML2, TAAR2, TAF6L, TAS2R13, TAS2R7, TAS2R8, TAS2R9, TIMM17A, TMCO1, TMEM8B, TNP2, TOP3A, TOR1AIP1, TPI1, TRIM3, TRMT44,
TRPC7, TRPM3, TSKS, TSSK1B, TUBA8, UBAP1, UBE3A, UCP3, UNC45A, UNC93A, USP24, VCP, VENTXP1, VIPR2, WASHC5, WDR62, XCR1, XIST, ZCCHC4, ZNF197, ZNF214, ZNF41, ZNF576, ZNF710, ZSWIM1
